BRD-K91745830
Homo sapiens, Harmonizome dataset LINCS L1000 CMAP Chemical Perturbation Consensus Signatures

Set type: small molecule perturbation
Association: gene-small molecule associations by differential expression of gene following small molecule perturbation
Measurement: gene expression by L1000 assay

Increased expression (15):
- FBXO11 (F-box protein 11)
- EHD4 (EH domain containing 4)
- MEF2C (myocyte enhancer factor 2C)
- ZNF589 (zinc finger protein 589)
- SLC27A3 (solute carrier family 27 member 3)
- DMRT1 (doublesex and mab-3 related transcription factor 1)
- GLB1L2 (galactosidase beta 1 like 2)
- EDDM3B (epididymal protein 3B)
- DNAH17 (dynein axonemal heavy chain 17)
- PLA1A (phospholipase A1 member A)
- PFDN2 (prefoldin subunit 2)
- RYR1 (ryanodine receptor 1)
- AK5 (adenylate kinase 5)
- ST14 (ST14 transmembrane serine protease matriptase)
- TCHH (trichohyalin)

Decreased expression (29):
- COG2 (component of oligomeric golgi complex 2)
- NHLH1 (nescient helix-loop-helix 1)
- ADAM30 (ADAM metallopeptidase domain 30)
- DIPK1A (divergent protein kinase domain 1A)
- PROZ (protein Z, vitamin K dependent plasma glycoprotein)
- ARR3 (arrestin 3)
- SIRT7 (sirtuin 7)
- SULF1 (sulfatase 1)
- DRD2 (dopamine receptor D2)
- PVT1 (Pvt1 oncogene)
- PLCL1 (phospholipase C like 1 (inactive))
- ST3GAL4 (ST3 beta-galactoside alpha-2,3-sialyltransferase 4)
- NR0B2 (nuclear receptor subfamily 0 group B member 2)
- RFNG (RFNG O-fucosylpeptide 3-beta-N-acetylglucosaminyltransferase)
- RIPK1 (receptor interacting serine/threonine kinase 1)
- GREM1 (gremlin 1, DAN family BMP antagonist)
- DOCK4 (dedicator of cytokinesis 4)
- AOC4P (amine oxidase copper containing 4, pseudogene)
- USB1 (U6 snRNA biogenesis phosphodiesterase 1)
- NDUFS8 (NADH:ubiquinone oxidoreductase core subunit S8)
- ALDOA (aldolase, fructose-bisphosphate A)
- DUS1L (dihydrouridine synthase 1 like)
- BMP1 (bone morphogenetic protein 1)
- CHRD (chordin)
- NPRL2 (NPR2 like, GATOR1 complex subunit)
- IGFALS (insulin like growth factor binding protein acid labile subunit)
- AMT (aminomethyltransferase)
- AOC3 (amine oxidase copper containing 3)
- CCDC71 (coiled-coil domain containing 71)
